Organism: Homo sapiens
Source: Enrichr library HDSigDB Human 2021
Set type: gene signatures collected for Huntington's disease research
Resource: https://www.hdinhd.org/

Genes (106):
- ABHD13 (abhydrolase domain containing 13)
- AKAP17A (A-kinase anchoring protein 17A)
- AKAP17BP (A-kinase anchoring protein 17B, pseudogene)
- ANKLE2 (ankyrin repeat and LEM domain containing 2)
- ATP13A3 (ATPase 13A3)
- ATP2C1 (ATPase secretory pathway Ca2+ transporting 1)
- AZI2 (5-azacytidine induced 2)
- BCLAF1 (BCL2 associated transcription factor 1)
- BRAF (B-Raf proto-oncogene, serine/threonine kinase)
- BZW1 (basic leucine zipper and W2 domains 1)
- CACNB4 (calcium voltage-gated channel auxiliary subunit beta 4)
- CANX (calnexin)
- CAPRIN1 (cell cycle associated protein 1)
- CCDC47 (coiled-coil domain containing 47)
- CDC5L (cell division cycle 5 like)
- CPSF2 (cleavage and polyadenylation specific factor 2)
- CUL3 (cullin 3)
- DHX15 (DEAH-box helicase 15)
- EIF3C (eukaryotic translation initiation factor 3 subunit C)
- EIF3CL (eukaryotic translation initiation factor 3 subunit C like)
- EPHA4 (EPH receptor A4)
- EVI5 (ecotropic viral integration site 5)
- EXOC3 (exocyst complex component 3)
- FAR1 (fatty acyl-CoA reductase 1)
- FBXO11 (F-box protein 11)
- FBXW11 (F-box and WD repeat domain containing 11)
- FMR1 (fragile X messenger ribonucleoprotein 1)
- FUT9 (fucosyltransferase 9)
- GPBP1 (GC-rich promoter binding protein 1)
- GSPT1 (G1 to S phase transition 1)
- GUCY1A2 (guanylate cyclase 1 soluble subunit alpha 2)
- KANSL1L (KAT8 regulatory NSL complex subunit 1 like)
- KPNA1 (karyopherin subunit alpha 1)
- KPNB1 (karyopherin subunit beta 1)
- KTN1 (kinectin 1)
- LIG4 (DNA ligase 4)
- LMBRD1 (LMBR1 domain containing 1)
- LRRC49 (leucine rich repeat containing 49)
- LRRTM2 (leucine rich repeat transmembrane neuronal 2)
- LZTFL1 (leucine zipper transcription factor like 1)
- MAN1A2 (mannosidase alpha class 1A member 2)
- MFAP3L (microfibril associated protein 3 like)
- MOSMO (modulator of smoothened)
- MPHOSPH8 (M-phase phosphoprotein 8)
- MYO9A (myosin IXA)
- NCOA7 (nuclear receptor coactivator 7)
- NOL8 (nucleolar protein 8)
- NPEPPS (aminopeptidase puromycin sensitive)
- NR3C1 (nuclear receptor subfamily 3 group C member 1)
- NRDC (nardilysin convertase)
- OCRL (OCRL inositol polyphosphate-5-phosphatase)
- OTUD6B (OTU deubiquitinase 6B)
- PAPOLG (poly(A) polymerase gamma)
- PCF11 (PCF11 cleavage and polyadenylation factor subunit)
- PCGF5 (polycomb group ring finger 5)
- PEX1 (peroxisomal biogenesis factor 1)
- PHF20L1 (PHD finger protein 20 like 1)
- PIK3C3 (phosphatidylinositol 3-kinase catalytic subunit type 3)
- PUM2 (pumilio RNA binding family member 2)
- PURB (purine rich element binding protein B)
- RAB30 (RAB30, member RAS oncogene family)
- RABEP1 (rabaptin, RAB GTPase binding effector protein 1)
- RASA2 (RAS p21 protein activator 2)
- RBM25 (RNA binding motif protein 25)
- RLF (RLF zinc finger)
- ROCK2 (Rho associated coiled-coil containing protein kinase 2)
- RSRC2 (arginine and serine rich coiled-coil 2)
- RTF1 (RTF1 homolog, Paf1/RNA polymerase II complex component)
- SAMD8 (sterile alpha motif domain containing 8)
- SAMTOR (S-adenosylmethionine sensor upstream of mTORC1)
- SEC63 (SEC63 protein translocation regulator)
- SHOC2 (SHOC2 leucine rich repeat scaffold protein)
- SLC30A4 (solute carrier family 30 member 4)
- SLF2 (SMC5/6 complex localization factor 2)
- SNX14 (sorting nexin 14)
- SPTY2D1 (SPT2 chromatin protein domain containing 1)
- SRP72 (signal recognition particle 72)
- SUCO (SUN domain containing ossification factor)
- SV2B (synaptic vesicle glycoprotein 2B)
- SYNCRIP (synaptotagmin binding cytoplasmic RNA interacting protein)
- SYT1 (synaptotagmin 1)
- TAB3 (TGF-beta activated kinase 1 (MAP3K7) binding protein 3)
- TAOK1 (TAO kinase 1)
- TASOR (transcription activation suppressor)
- TMEM167A (transmembrane protein 167A)
- TNKS2 (tankyrase 2)
- TRIM23 (tripartite motif containing 23)
- TRIM33 (tripartite motif containing 33)
- TRPS1 (transcriptional repressor GATA binding 1)
- UBE2K (ubiquitin conjugating enzyme E2 K)
- USP15 (ubiquitin specific peptidase 15)
- USP33 (ubiquitin specific peptidase 33)
- USP7 (ubiquitin specific peptidase 7)
- VKORC1L1 (vitamin K epoxide reductase complex subunit 1L1)
- WDR47 (WD repeat domain 47)
- WDR75 (WD repeat domain 75)
- XPO7 (exportin 7)
- YME1L1 (YME1 like 1 ATPase)
- YTHDC2 (YTH N6-methyladenosine RNA binding protein C2)
- ZDHHC17 (zDHHC palmitoyltransferase 17)
- ZNF146 (zinc finger protein 146)
- ZNF24 (zinc finger protein 24)
- ZNF597 (zinc finger protein 597)
- ZNF638 (zinc finger protein 638)
- ZNF644 (zinc finger protein 644)
- ZNF770 (zinc finger protein 770)

Gene set: Striatum RNA M51 Module (Thistle1) PMID26900923
Study: PMID:26900923
